Organism: Homo sapiens
Source: Enrichr library LINCS L1000 Chem Pert
Set type: genes differentially expressed after treatment with a drug or compound
Resource: https://clue.io/

Up-regulated or higher (86):
ANK2, CD53, PLCE1, INF2, BRAP, GNL2, CETN1, RREB1, HADHA, COL4A3, MAP2K7, HSPH1, AKAP8L, STIMATE, ICA1, GTF2H3, PROM1, PLS1, KCNJ12, CORO1A, GHR, JMJD7, RIMS2, PATZ1, ING1,
PHGDH, CPD, COLGALT2, ERAL1, VEGFA, HSP90B1, ZNF10, NPHP4, PSMB8, ZNF586, PRX, MELK, GFAP, BIRC2, RFX1, ZC3H7B, ADCY2, NKAPD1, SNAPC5, CD40, FLJ42627, C5, KIRREL1, LOXL2, PPP1R14B,
RHOV, CCL25, PAX4, CEP76, SERPINB13, ADH5, SIRT3, NPEPL1, PTK2B, ADRB3, FERMT2, RPA1, CRTC3, TLCD3A, MNAT1, APC2, DICER1, RNH1, CSGALNACT2, IGHM, AKT1, AGPAT5, GRN, IFT122, FOXG1,
SLC38A7, CD55, CSHL1, RETREG2, ABCA4, NQO2, CCDC144A, ACVR1, RENBP, TANK, RBPJ

Down-regulated or lower (49):
ADA ANK1 AOX1 ARHGAP25 ARHGAP32 ARHGDIB ARID5B ATP6V0C BAD BET1 CALM1 CBFA2T2 CCDC40 CCL18 CDK10 CDK16 CHIC2 CLEC7A CMAS CRHR2 DAXX DDR1 DNPH1 DPY19L2P2 ECEL1
EIF5A FAM13A FAM149A FAM149B1 FRMD4A FZD7 H2AC8 HMOX1 HSPA13 IL27RA IL6ST KCNK7 KNOP1 KRT10 LHCGR PHKB PPFIBP2 PPIA PTPN21 TRIB3 USP22 XBP1 ZNF783 ZNHIT2

Set: CPC014 A549 6H-BRD-K70161581-10.0
